Set: mepenzolate bromide-6024
Species: Homo sapiens
Database: Enrichr library Old CMAP
Set type: genes differentially expressed after treatment with a drug or compound
Resource: http://www.broadinstitute.org/cmap/

Up-regulated or higher (100):
SH3BP2, FBXL7, ZNF197, SFTPA2, IGFBP5, SPHK2, DRD2, GAB1, MPPE1, TCN1, ICAM2, CDH11, KHDRBS2, MLXIPL, BAAT, MFGE8, NEFM, SGCD, CRYBG2, DUSP13B, UBE2I, MYO15B, TNNI3, CACNA2D1, GPR137,
PDE10A, MRE11, RND2, SLC12A4, MYBPC3, TIMP4, BLNK, SULT1C2, PCDH11X, SMARCD3, CD82, GRB10, MAPK8IP3, CYP3A5, PGR, AKAP1, STK24, RUNDC3A, GLIPR1, CRYAB, UPF3A, CD48, BRF1, CHRNA2, SLC67A1-AS,
GP5, SPTBN1, ENTPD3, TENT5C, ATP6V0A4, CD5L, HHAT, AMT, ZNF710, SNHG14, ATN1, SPTLC3, GNAO1, ADGRB3, USP22, MTHFR, PCDHGA10, SIRT5, CSRNP3, EGFL7, POU3F4, MOB3B, PRB1, DUSP9, BMP1,
RGS14, FCN1, BST1, TRD, LIMS2, SCAMP1, MYL10, ADH7, HBEGF, LOC284244, ADGRA2, SLC1A7, NR1I2, TCF3, F5, IST1, OTOR, C11orf21, LPCAT4, HIVEP3, ADAM28, PCDH1, REM1, PDLIM7, H4C8

Down-regulated or lower (100):
BHLHE41 VPS9D1 CLEC16A LOC100288640 STAB2 SCML2 CCDC25 GTF2A1 ANP32A-IT1 ZNF16 FBXL6 CRYBB2P1 IFT22 KIAA0894 SLC3A1 RAD54L2 SLC2A6 LMX1B ADM PPP1R9A OVOL1 ACSF2 ZNF211 GNG4 NKX3-2
H2AC13 CCDC186 XYLT2 ZNF165 LOC171220 RNF208 JUNB RHOBTB2 ZDHHC11 RNF122 GMIP TRDMT1 AEN CFD ZNF480 ZDHHC14 CEP97 MARCHF3 DGAT1 ULBP2 CBL STARD13 LOC100272228 RAB3IL1 APOLD1
ZNF532 ZNF41 POLH UPK3B GBP2 GUCY1B2 TPCN1 NXPH4 LIG4 HYI ZNF329 FOXI1 IRF1 MUC3A BRAF APOD WDR19 IRF9 TMEM242 MINDY3 C8orf44 LHX6 PTPRE WDR33 ABLIM3
TARP GPRASP1 CDKL3 ZNF205 ALPK1 SLIT2 KCNN2 ZNF286A ZNF675 VGF MORN1 PCDHA5 PAIP2B PIK3R2 CHST12 ZNF696 UNC119 C5 DNM3 PRKAR1B C14orf93 STRA6 NPFFR1 TRAPPC11 SPSB1
